Fingolimod (hydrochloride)_HT-29
Homo sapiens, Harmonizome dataset Tahoe Therapeutics Tahoe 100M Perturbation Atlas

Fingolimod (hydrochloride) perturbation in HT-29 cell line (Tahoe Therapeutics)

Set type: drug perturbation
Association: gene-drug perturbation associations by differential expression of gene following drug perturbation
Measurement: gene expression by RNA-seq

Increased expression (100):
TXNRD1, PABPC1, GOLGA4, RPS2, GCLC, NAMPT, ARHGEF12, VEGFA, RPL21, NPM1, KMT2E, TAF1D, HSP90AB1, KMT2C, OGA, PARP4, MSN, PTEN, NUP58, PIK3C2A, ATAD2, NDRG1, HYOU1, FAM91A1, ZNF292,
ESRP1, ERBIN, RNF145, UBR5, PAN3, ZMYM2, FAM135A, SBF2, CKAP5, AKAP9, CSNK1A1, JMJD1C, TPM3, CCNL1, ANKRD12, STK24, BRD2, SRRM1, ITPKC, LSM14A, CNBP, PSME4, NCKAP1, PRRC2C, KDM6A,
KDM2A, HNRNPA1, ITGB1, RBM39, SUCO, MATR3, XPO1, PDS5B, POTEF, ZDHHC20, RPL3, RB1CC1, COG5, MAL2, CLTC, TMEM41B, HNRNPDL, ACBD3, LUC7L3, KIF5B, LMO7, FNBP4, RICTOR, EIF3A, HELZ,
PCBP2, SREK1, ADAM17, PDZD8, UBA6, JMY, SCAF11, PUM2, LMTK2, CREBRF, BIRC6, LGR4, UBE3A, CEP57, TNRC6A, THOC2, CHD1, YTHDC1, ACTR3, TAX1BP1, PTPN12, PICALM, UBE2D3, ELF3, RTN4

Decreased expression (100):
- MYH14 (myosin heavy chain 14)
- TPT1 (tumor protein, translationally-controlled 1)
- KRT20 (keratin 20)
- TNFRSF21 (TNF receptor superfamily member 21)
- AHNAK (AHNAK nucleoprotein)
- EXT1 (exostosin glycosyltransferase 1)
- SLC45A4 (solute carrier family 45 member 4)
- INTS6 (integrator complex subunit 6)
- ATP1B1 (ATPase Na+/K+ transporting subunit beta 1)
- LAMA4 (laminin subunit alpha 4)
- CYP3A5 (cytochrome P450 family 3 subfamily A member 5)
- GAPDH (glyceraldehyde-3-phosphate dehydrogenase)
- KRT8 (keratin 8)
- FRY (FRY microtubule binding protein)
- GMDS (GDP-mannose 4,6-dehydratase)
- TMSB10 (thymosin beta 10)
- FNDC3B (fibronectin type III domain containing 3B)
- SMAD3 (SMAD family member 3)
- HSPA5 (heat shock protein family A (Hsp70) member 5)
- MMP7 (matrix metallopeptidase 7)
- PITPNC1 (phosphatidylinositol transfer protein cytoplasmic 1)
- ZSWIM6 (zinc finger SWIM-type containing 6)
- SLC12A2 (solute carrier family 12 member 2)
- POF1B (POF1B actin binding protein)
- ACTN4 (actinin alpha 4)
- ERRFI1 (ERBB receptor feedback inhibitor 1)
- CD55 (CD55 molecule (Cromer blood group))
- ACTG1 (actin gamma 1)
- GCNT3 (glucosaminyl (N-acetyl) transferase 3, mucin type)
- PTPRK (protein tyrosine phosphatase receptor type K)
- RPL35A (ribosomal protein L35a)
- PDE4D (phosphodiesterase 4D)
- TRIB1 (tribbles pseudokinase 1)
- PLOD2 (procollagen-lysine,2-oxoglutarate 5-dioxygenase 2)
- SNTB1 (syntrophin beta 1)
- AGAP1 (ArfGAP with GTPase domain, ankyrin repeat and PH domain 1)
- ANXA2 (annexin A2)
- CTBP2 (C-terminal binding protein 2)
- MAML3 (mastermind like transcriptional coactivator 3)
- ERN1 (endoplasmic reticulum to nucleus signaling 1)
- RNF213 (ring finger protein 213)
- EGR1 (early growth response 1)
- PGK1 (phosphoglycerate kinase 1)
- AGR2 (anterior gradient 2, protein disulphide isomerase family member)
- ABTB2 (ankyrin repeat and BTB domain containing 2)
- NAALADL2 (N-acetylated alpha-linked acidic dipeptidase like 2)
- KRT19 (keratin 19)
- RPS24 (ribosomal protein S24)
- PTMA (prothymosin alpha)
- DIAPH2 (diaphanous related formin 2)
- MYO1E (myosin IE)
- KRT18 (keratin 18)
- JUN (Jun proto-oncogene, AP-1 transcription factor subunit)
- CTNNA1 (catenin alpha 1)
- LOC102724023 (glutamine amidotransferase class 1 domain containing 3B)
- KLF5 (KLF transcription factor 5)
- ADARB1 (adenosine deaminase RNA specific B1)
- S100A10 (S100 calcium binding protein A10)
- PRELID2 (PRELI domain containing 2)
- BAIAP2L1 (BAR/IMD domain containing adaptor protein 2 like 1)
- ASPH (aspartate beta-hydroxylase)
- SCD (stearoyl-CoA desaturase)
- ZBTB20 (zinc finger and BTB domain containing 20)
- SEMA4B (semaphorin 4B)
- RPLP1 (ribosomal protein lateral stalk subunit P1)
- VCL (vinculin)
- SDC4 (syndecan 4)
- GAREM1 (GRB2 associated regulator of MAPK1 subtype 1)
- MCL1 (MCL1 apoptosis regulator, BCL2 family member)
- PPARD (peroxisome proliferator activated receptor delta)
- TMEM65 (transmembrane protein 65)
- RPL34 (ribosomal protein L34)
- TM4SF1 (transmembrane 4 L six family member 1)
- CCSER1 (coiled-coil serine rich protein 1)
- ZMYND8 (zinc finger MYND-type containing 8)
- HIVEP1 (HIVEP zinc finger 1)
- WNT2B (Wnt family member 2B)
- FOXO3 (forkhead box O3)
- SLC7A1 (solute carrier family 7 member 1)
- AREG (amphiregulin)
- LPP (LIM domain containing preferred translocation partner in lipoma)
- CAPN8 (calpain 8)
- SOX4 (SRY-box transcription factor 4)
- RPS8 (ribosomal protein S8)
- LMNA (lamin A/C)
- LARP1B (La ribonucleoprotein 1B)
- ARHGAP32 (Rho GTPase activating protein 32)
- ERO1A (endoplasmic reticulum oxidoreductase 1 alpha)
- RPS25 (ribosomal protein S25)
- PRR5L (proline rich 5 like)
- CUX1 (cut like homeobox 1)
- EPB41L5 (erythrocyte membrane protein band 4.1 like 5)
- GNAS (GNAS complex locus)
- GNGT1 (G protein subunit gamma transducin 1)
- LYZ (lysozyme)
- SLC38A2 (solute carrier family 38 member 2)
- TJP1 (tight junction protein 1)
- SQSTM1 (sequestosome 1)
- RPLP0 (ribosomal protein lateral stalk subunit P0)
- GSN (gelsolin)
